LJP006 HME1 24H-XMD11-85H-10
Homo sapiens, Enrichr library LINCS L1000 Chem Pert

Set type: genes differentially expressed after treatment with a drug or compound
Resource: https://clue.io/

Up-regulated or higher (81):
ABCC5, ABHD2, ACAT2, ACSL3, ACSL4, ALDOB, ALDOC, AREG, ATF3, ATP2B2, BPHL, C4BPA, C7, CCDC85B, CCL20, CD46, CDKN1A, CEMIP, CREB1, CYP51A1, DDX3Y, DHCR24, DHCR7, DKK1, DKK3,
DMBT1, DUSP4, EFNB2, ETV5, FABP1, FBXO21, FDFT1, FDPS, FEZ1, FOLR1, FOSB, GPX2, GSTM3, H1-2, HMGCR, HMGCS1, HTRA1, IDI1, IER5, IL13RA2, INSIG1, ITPR1, ITPRID2, KIAA0513, L1CAM,
LDLR, LSS, MARCHF6, MOXD1, MSMO1, MYO1B, MYO6, NCAM1, NDNF, NEFL, NEFM, NFATC3, NR4A1, PID1, PNKP, PVALB, RGS4, RHOB, SCD, SFTPA2, SLC25A36, SNAP25, SQLE, SQSTM1, STMN2,
STXBP1, TAGLN3, TBC1D9, TUBA4A, TUBB2A, VNN1

Down-regulated or lower (82):
RAB31, SERPINA1, PLAAT4, XIST, CRABP2, SERPINB9, ADAMDEC1, SRGN, OLFM4, HMGN5, ELAC2, RARRES2, SCGB2A1, POSTN, SPP1, TNFAIP6, TMPRSS3, SELENOP, NNMT, CPE, KRT18, CXCL12, SINHCAF, MAP7, RNASE1,
ADIRF, VDAC1, ALCAM, PPP1R1A, PDGFRL, CA1, S100A8, PSMB8, NBN, CASP6, COL4A2, CRIP1, LPL, CRABP1, PLAC8, TCF7L2, LAPTM5, ARHGDIB, PDGFD, KRT15, CBR3, HOXB2, ELANE, PRSS23, LAPTM4B,
IL13RA1, RASA1, IGL, SEPHS1, PBX1, NEK2, LTF, ANXA1, TMEM176B, TPBG, GPX3, CA2, HNMT, DLGAP5, KRT19, SEL1L3, LYZ, SPOCK1, NKX2-2, HSPB1, DEPTOR, XPO7, MYO5C, CBFB, KRT8,
RUNX3, S100P, CXCL13, BHLHE41, SLC39A8, COL4A1, RCAN1
